Organism: Homo sapiens
Source: Enrichr library Sciplex Drug Perturbation Signatures 2025
Set type: genes differentially expressed after treatment with a drug or compound
Resource: https://jaspar.elixir.no/

Up-regulated or higher (496):
AARS1, ABCC5, ABL1, ACER3, ACVR1, AFMID, AFTPH, AGO1, AGPAT3, AIG1, AKAP9, AKR1A1, ANAPC7, ANKRD17, ANKRD28, AP3B1, AP3D1, APPBP2, AQR, ARAP3, ARFGEF1, ARFGEF2, ARHGAP15, ARHGAP24, ARHGAP35,
ARHGAP42, ARHGAP5, ARID1A, ARID3A, ARPC2, ASAP1, ATAD5, ATG7, ATM, ATP2A3, ATP5PB, ATP6V1H, ATXN2, AURKA, BABAM2, BCR, BMP2K, BRCA1, BRI3BP, BTAF1, BTBD9, BTN3A3, CA8, CALN1, CALR,
CAPZA1, CBFA2T2, CBFB, CCAR1, CCDC12, CCDC91, CCNT2, CCNY, CCT7, CCZ1B, CDC42BPA, CDH12, CDIN1, CDK13, CENPE, CEP120, CEP57, CEP83, CEP85L, CEPT1, CFH, CHKA, CHLSN, CHORDC1, CIZ1,
CLEC16A, CMIP, CNKSR3, CNOT2, CNOT6L, CNTNAP2, COL6A3, COMMD10, COMT, COP1, COX4I1, COX6A1, CPED1, CPPED1, CRADD, CTNNA1, CTNNAL1, CTTN, CUL4A, CUX1, CWC22, CYP2R1, DBF4, DCUN1D4, DDX10,
DDX56, DECR1, DENND4C, DENND5A, DIP2A, DIP2B, DNAJB14, DNAJC1, DNAJC11, DOCK8, DSCAM, DYM, DYNC1H1, E2F3, EDEM3, EDF1, EFTUD2, EIF3B, EIF4G3, ELF2, ELOVL7, ELP4, EPHB4, EPN2, ERBIN,
ERC1, ESRRB, ESYT2, ETV6, F2RL3, FAM117A, FAM13A, FAM13B, FANCL, FAU, FBXO11, FBXO17, FBXO31, FCHO1, FER, FIS1, FKBP5, FOXP1, FRYL, FTL, FUT8, GAB2, GABRG3, GALNT5, GIGYF2,
GLG1, GMCL1, GMEB1, GNAQ, GNB1, GPATCH8, GPBP1L1, GRAMD4, GRAP2, GRB10, GSK3B, GSR, H2AC6, H3-3B, HADHB, HBA1, HECTD4, HEPH, HIP1, HLCS, HM13, HMGXB4, HMMR, HNRNPA1, HNRNPU,
HS3ST3A1, IARS1, ICA1, IGF2BP1, IGF2BP3, IMMP2L, INO80, INPP4A, INPP5B, INVS, ITGA5, ITPR1, KANSL1, KANSL3, KATNIP, KAZN, KCNK5, KCNQ5, KDM3A, KDM4B, KDM4C, KEAP1, KLHL22, LAMP1, LARP1,
LARP4B, LDAH, LDHA, LETMD1, LONP1, LPIN2, LRIF1, LRP8, LRPAP1, LRRC69, LRRC8A, LSM14A, LTAP1, LYN, MACO1, MAGI3, MAML2, MAN2C1, MAP2K1, MAP2K4, MAP2K5, MAP3K7, MAPK1, MAPK6, MAPK8,
MAST2, MBD5, MBNL1, MBNL2, MED13L, MED14, MED15, METTL15, MGST3, MICAL3, MICU1, MINK1, MORF4L1, MPHOSPH10, MRPL20, MTHFD1, MYCBP2, MYO16, MYO18B, N4BP2, NAA25, NARS2, NAT10, NBEAL1, NCAPD3,
NCAPG, NCOA2, NECTIN2, NEDD4, NEDD4L, NEK7, NEMF, NF1, NFE2L1, NFX1, NGLY1, NIBAN1, NPLOC4, NRF1, NSD3, NUB1, NUDT3, NUP153, NUP214, OGA, OSBPL8, OTUB1, P4HB, PAFAH1B2, PAPOLA,
PATL1, PAXBP1, PBRM1, PCMT1, PCSK6, PDE3B, PDE4A, PDE7A, PDIA3, PDSS2, PEAK1, PHB2, PHLPP1, PI4KA, PICALM, PIGB, PIGG, PIK3C2A, PIK3CA, PIK3CB, PKN2, PLD3, PLEKHA5, PMM2, PNISR,
POLR1A, POLR2D, PPIG, PPP1R10, PPP1R12A, PPP1R9B, PPT2, PRKAA1, PRKCA, PRKCB, PSMA5, PSMD4, PSME4, PTAR1, PTBP3, PTH2R, PUM1, RAB11FIP1, RAB11FIP3, RAB12, RAB2A, RAD23B, RANBP10, RAPGEF1, RBBP6,
RBM39, RERE, RHBDD2, RHOQ, RNF115, RPL13A, RPL14, RPL18, RPL23A, RPL29, RPL39, RPLP1, RPLP2, RPN2, RPS15A, RPS17, RPS21, RPS8, RREB1, RSL24D1, RSU1, SACK1D, SAMD4A, SCAF8, SCAMP3,
SCAND3, SCD, SCFD1, SCFD2, SCN9A, SDHA, SEC11A, SEC24D, SELENOI, SERPINB6, SESN2, SETD3, SETD5, SF3B1, SFMBT1, SFSWAP, SGMS1, SHPRH, SIK3, SIPA1L1, SLC25A21, SLC25A37, SLC35E1, SLC38A2, SLC39A11,
SLC43A3, SLC67A1, SLC6A6, SLC7A11, SLCO2B1, SMARCC2, SMC4, SNAP29, SNX1, SOS1, SPAG9, SPATS2, SPATS2L, SPPL2A, SREBF1, SRP72, SRPK1, SRRM1, SRRM2, SRSF10, SSBP2, ST3GAL2, ST8SIA6, STAU1, STIM1,
STIP1, STK24, STOM, STRBP, SUB1, SUGP2, SWI5, SYNGAP1, TAC4, TAF4B, TAOK1, TASOR2, TCEANC2, TCP1, TET3, TEX2, TFDP2, TGFBR3, THOC2, THOC7, THRAP3, TLK1, TMED9, TMEM116, TMEM120B,
TMEM165, TMEM181, TMOD3, TNIK, TNNT1, TNPO2, TPM3, TRAPPC3, TRIM24, TRIM33, TRIP4, TRNAU1AP, TRPS1, TSC2, TSEN2, TTC27, TUT4, TXNL4A, TXNRD1, TYW1B, U2SURP, UBAC1, UBE2B, UBE2D2, UBE2E1,
UBE2G1, UBE2H, UBE2I, UBE2Z, UBR3, UHMK1, UQCRQ, USP20, USP53, USP54, UVSSA, VAPA, VPS53, VRK3, WAC, WDHD1, WDR44, WDR89, WIPI2, WT1, WWOX, XPO7, XRCC6, YDJC, YWHAB,
YWHAE, ZC3H7A, ZCCHC8, ZDHHC17, ZEB2, ZFAND3, ZFYVE28, ZMYM4, ZMYM5, ZMYND8, ZNF217, ZNF292, ZNF3, ZNF518A, ZNF521, ZNF638, ZNF782, ZRANB2, ZSCAN5A, ZYG11A, ZYG11B

Down-regulated or lower (500):
SLC25A1 BBX PACS1 GAPDH FAM135A AMBRA1 ATAD1 TPR SUPT3H VPS13B SREBF2 SAFB2 LBR EIF2AK4 TEC TAF15 ROCK2 GPD2 VPS35 ARGLU1 RNASE1 BMPR2 CDCA2 BZW2 TMEM123
SSH2 PARD3 PPP2R2A CARS1 KPNB1 PPP6R2 SCMH1 JARID2 TANGO2 CDK6 LUZP1 CRKL MEIS2 TNRC6A PSMD2 SMG6 ACTN4 RNF217 CEP152 CLASP1 TNFAIP8 TRPC4AP STAT5B OSBPL9 SSBP3
SFPQ CD81 PRIM2 SMG9 CDC45 SCAF11 ALDH1A2 MYO1D PHF20 MAPKAPK5 SSRP1 RNF216 CELF1 FAM168A PDZD2 KCTD20 CANT1 IGF2BP2 XPOT TMEM245 RHBDD1 CFAP161 PPP4R1 PTPN7 NUP210
ITGB5 HNRNPR TOR1AIP2 H2AZ2 SENP5 KIAA0319L KIF4A CCNI CCP110 OTUD7B ZNF280B PEX3 EPB41L2 SOX6 DYNC2I1 QRICH1 PIAS1 RFX2 CDC25C KLHL8 NSMAF ANKRD26 FNDC3A TPX2 RBL1
SSR1 MTHFR LRRFIP2 DSCC1 S100PBP CEP295 DCHS2 UVRAG TIAM2 FHIT PPA2 RHOT1 SNRPC PA2G4 RPS11 CHPT1 RPL8 SQLE ADCY7 KHDRBS1 TMEM87A UBAP2 MYSM1 RNF215 NFIA
TERF2 EML4 SH2B3 TAF3 ZNF367 KLHDC10 ACO1 WWC2 ACAP2 BICRAL RPS18 MAN1A2 PITRM1 ZKSCAN1 SRSF11 LONP2 PTPRA WDR27 RCC1L DPP8 CLSTN1 NFATC2IP USP8 THOC1 TPD52L1
ZNFX1 MTOR LIMA1 TRIM44 BRD4 HNRNPF PTRH2 SMPD4 NAV1 PRC1 SLC22A23 AGO2 IDI1 BIN3 REPS1 SLC30A9 FAR1 HDGF RELN TBC1D5 ZNF644 COPB1 ZNF146 CDKAL1 ARHGAP11A
MRNIP DARS1 SLC20A2 MAP4 ZFPM2 VPS72 DYNC1LI1 PTK2B MARCHF3 VOPP1 RABGAP1L MACC1 SAFB GTF2IRD1 EXOC4 COXFA4 ARHGAP18 FDPS LSG1 PCNX4 CAPN2 MAN1A1 DENND5B PDXK LARP4
USP34 AHCTF1 YBX1 UBXN2A KRT8 DIAPH1 PDLIM5 CHD1 SLC7A6 SLC22A4 PKM SCAI TRAK1 ATP2A2 HDLBP TCF7L2 BLM NRDC ARL15 RIOK3 EPS15 GRB2 TM7SF3 FAF1 WNK1
MDN1 MAGT1 FAM20B SUCO RTF1 RAB10 MAST4 GART ABHD3 CBR4 KMT2C CEP192 ANLN COX6C RHOA CTNNBIP1 ANKLE2 DIAPH3 CCNL2 RPS19 YIF1B TRA2A OSBPL3 GPHN PRRC2C
MYB HMGA1 MUSK EPC2 RCSD1 MLXIP LAPTM5 EEF1D RNASEH1 OCIAD1 SPPL3 NCAPG2 NR6A1 KTN1 PMEPA1 KIF20B DDX50 FBXO38 SND1 ATG10 RDX SPIDR ZBTB7A LIN9 MBOAT1
HNRNPC PLOD1 EHMT1 EPB41 MIGA1 NCALD LMNB2 GOLPH3 EDARADD TMEM117 DNAJC9 KIF2C FBXO22 UGGT2 KYAT1 VCL TFR2 PTPN12 CEP290 CTBP2 SCARB1 HDAC8 P4HA1 TBC1D7 PDIA4
MZF1 KARS1 CLIC1 AHCYL2 SOAT2 GATAD2B NUMB DDI2 MIPOL1 CTSD KIF18B MKLN1 SART1 BSG ELOF1 ERI3 SMARCA4 GSTO1 KNL1 PCDH9 HECTD1 TANK TXNIP CNST ENOSF1
COX5A ITFG1 RPL30 ADGRV1 ABO DNAH14 ATXN7L1 SERINC5 RPS3 WDR45B CTDSPL DRC8 PTER CSTF3 NPEPPS BAZ1B LRRC8B RPS2 ASPM XPO5 MBOAT2 EFR3A NDFIP1 MPZL1 ECPAS
JPT1 UBR2 ITGB1 ITSN2 GTPBP4 TMEM131L HBS1L MCM6 TUBB STON2 CDC73 FOXK1 ARHGAP6 SLC38A1 EHBP1 SLC35D4 CDR2 CHCHD3 EIF4G1 SMARCAD1 PPP2R5C ZNF207 KATNBL1 ARF1 UBAP2L
FASTKD1 LARS1 GTF3C2 SYNJ1 MPHOSPH9 UBAC2 SEPTIN9 POGZ AK1 PRKDC DPY19L3 CERS6 MYO6 PHKB ETF1 GOLGB1 TLN1 ZNF175 HEATR1 PARD3B PRAME ATP6V0A2 RUVBL2 PARK7 PTBP1
SLA2 NLRP1 IPO7 RNF38 PROSER3 EIF4B SLC25A13 DEK NUSAP1 SRSF4 BCOR TTC21B AP2B1 ROCK1 TMEM131 GPC5 TBC1D22A PAPSS1 PRKN CCT3 YTHDF3 AGO3 CNOT10 UQCRH NCEH1
TOX4 KHDC4 GTF2H1 RPL31 BRIP1 TIMP1 SMAD3 NPM1 CDC14A ENTR1 PNPT1 HBZ AFG3L2 KCNAB2 VPS13D CPSF7 BRD2 NNT ARIH1 CLIP1 FBXW7 STXBP5 CSE1L NASP HMGCR
ATAD2 USP37 MLEC CCDC57 ENSA PDCD6IP NDUFAF2 GMDS GSPT1 NAP1L1 EVI5 RFWD3 RCL1 EEFSEC ANP32A STT3A DMD HSP90B1 AP1G1 RPL7A SMCHD1 IMMP1L ADGRB3 HMBOX1 NOL8
CKAP5 ABCB7 HADHA SPTBN1 DDX17 FAM168B ECI1 PPIB CERT1 RPSA NOL9 KSR1 NALF1 ACSS2 DNAJC2 RBM19 SSX2IP MARK3 ARAP1 HBG2 ITFG2 ACTR3C USP7 PARN FANCI

Gene set: K562 AZD1480 10NM 24H
